Budesonide_NCI-H460
Homo sapiens, Harmonizome dataset Tahoe Therapeutics Tahoe 100M Perturbation Atlas

Budesonide perturbation in NCI-H460 cell line (Tahoe Therapeutics)

Set type: drug perturbation
Association: gene-drug perturbation associations by differential expression of gene following drug perturbation
Measurement: gene expression by RNA-seq

Increased expression (100):
- PDE4D (phosphodiesterase 4D)
- PDE10A (phosphodiesterase 10A)
- PM20D1 (peptidase M20 domain containing 1)
- NALF1 (NALCN channel auxiliary factor 1)
- SLC39A8 (solute carrier family 39 member 8)
- SRGN (serglycin)
- GDA (guanine deaminase)
- SMYD3 (SET and MYND domain containing 3)
- GAPDH (glyceraldehyde-3-phosphate dehydrogenase)
- TMSB10 (thymosin beta 10)
- SLC7A2 (solute carrier family 7 member 2)
- MT2A (metallothionein 2A)
- WDFY2 (WD repeat and FYVE domain containing 2)
- PTPRM (protein tyrosine phosphatase receptor type M)
- MAML3 (mastermind like transcriptional coactivator 3)
- FTH1 (ferritin heavy chain 1)
- DNER (delta/notch like EGF repeat containing)
- IMMP2L (inner mitochondrial membrane peptidase subunit 2)
- RGS2 (regulator of G protein signaling 2)
- PCBP3 (poly(rC) binding protein 3)
- RBMS3 (RNA binding motif single stranded interacting protein 3)
- SORBS2 (sorbin and SH3 domain containing 2)
- SPOCK1 (SPARC (osteonectin), cwcv and kazal like domains proteoglycan 1)
- RAD51B (RAD51 paralog B)
- EFNA5 (ephrin A5)
- DST (dystonin)
- RTN1 (reticulon 1)
- MGST1 (microsomal glutathione S-transferase 1)
- AGTPBP1 (ATP/GTP binding carboxypeptidase 1)
- TGFBI (transforming growth factor beta induced)
- AUTS2 (activator of transcription and developmental regulator AUTS2)
- ERGIC1 (endoplasmic reticulum-golgi intermediate compartment 1)
- AKAP12 (A-kinase anchoring protein 12)
- TANC2 (tetratricopeptide repeat, ankyrin repeat and coiled-coil containing 2)
- ZMYND8 (zinc finger MYND-type containing 8)
- HIPK2 (homeodomain interacting protein kinase 2)
- PRKN (parkin RBR E3 ubiquitin protein ligase)
- HDAC4 (histone deacetylase 4)
- TMTC1 (transmembrane O-mannosyltransferase targeting cadherins 1)
- TRIO (trio Rho guanine nucleotide exchange factor)
- ADGRB3 (adhesion G protein-coupled receptor B3)
- TBXT (T-box transcription factor T)
- S100A10 (S100 calcium binding protein A10)
- PHLDB2 (pleckstrin homology like domain family B member 2)
- STXBP5 (syntaxin binding protein 5)
- PHF20 (PHD finger protein 20)
- BABAM2 (BRISC and BRCA1 A complex member 2)
- ZFHX3 (zinc finger homeobox 3)
- DOCK5 (dedicator of cytokinesis 5)
- FKBP5 (FKBP prolyl isomerase 5)
- WSB1 (WD repeat and SOCS box containing 1)
- RPL26 (ribosomal protein L26)
- CAVIN2 (caveolae associated protein 2)
- S100P (S100 calcium binding protein P)
- GPC6 (glypican 6)
- NFIA (nuclear factor I A)
- SHC1 (SHC adaptor protein 1)
- RPLP1 (ribosomal protein lateral stalk subunit P1)
- ENOX1 (ecto-NOX disulfide-thiol exchanger 1)
- AGFG1 (ArfGAP with FG repeats 1)
- CDH11 (cadherin 11)
- IGF1R (insulin like growth factor 1 receptor)
- NCOR2 (nuclear receptor corepressor 2)
- KIAA0825 (KIAA0825)
- PYGB (glycogen phosphorylase B)
- SRRM2 (serine/arginine repetitive matrix 2)
- RPS24 (ribosomal protein S24)
- ADGRG6 (adhesion G protein-coupled receptor G6)
- RPS8 (ribosomal protein S8)
- TNFAIP3 (TNF alpha induced protein 3)
- CHL1 (cell adhesion molecule L1 like)
- PER1 (period circadian regulator 1)
- MT1X (metallothionein 1X)
- ABL1 (ABL proto-oncogene 1, non-receptor tyrosine kinase)
- RPS12 (ribosomal protein S12)
- SDC2 (syndecan 2)
- ANKRD11 (ankyrin repeat domain 11)
- PID1 (phosphotyrosine interaction domain containing 1)
- RPL12 (ribosomal protein L12)
- GLRX (glutaredoxin)
- SLC26A2 (solute carrier family 26 member 2)
- RPL32 (ribosomal protein L32)
- OSMR (oncostatin M receptor)
- MAPK4 (mitogen-activated protein kinase 4)
- RPL19 (ribosomal protein L19)
- ZBTB16 (zinc finger and BTB domain containing 16)
- HSPA8 (heat shock protein family A (Hsp70) member 8)
- ACSL1 (acyl-CoA synthetase long chain family member 1)
- MKI67 (marker of proliferation Ki-67)
- RPS20 (ribosomal protein S20)
- NEFL (neurofilament light chain)
- EEF1A1 (eukaryotic translation elongation factor 1 alpha 1)
- ADGRG2 (adhesion G protein-coupled receptor G2)
- RPL23 (ribosomal protein L23)
- SPTBN1 (spectrin beta, non-erythrocytic 1)
- MSI2 (musashi RNA binding protein 2)
- RPL36 (ribosomal protein L36)
- RPS23 (ribosomal protein S23)
- RPL37A (ribosomal protein L37a)
- PTGR1 (prostaglandin reductase 1)

Decreased expression (100):
CD55, PSD3, HSPA5, ADAMTS6, IGFBP3, DOCK4, TM4SF1, CXCL8, HERC4, HSP90B1, RASSF8, TFPI2, MYOF, SEMA3A, PLEKHA5, SCD, TGFBR1, PDE3A, SERPINE2, ASPH, CRIM1, PLCB1, STC1, SPAG9, SRGAP1,
GPRC5A, ITPRID2, CD109, ELL2, INHBA, ZC3HAV1, CYP1B1, MAP7, MGAT5, S100A6, BMERB1, VIM, CD44, NCKAP5, PHLDA1, PDIA3, LIMCH1, ERO1A, PTEN, COL8A1, DCBLD2, PDE7B, MCL1, LMAN1, KMT2E,
CTSL, PMAIP1, GRAMD1B, EZR, ABL2, SMOC1, ATAD1, NHS, SH3KBP1, NEK7, CANX, SERPINB2, SLC2A13, PRG2, SAMD4A, GRB10, NT5C2, SOX4, WARS1, RABGEF1, PALLD, TENT5A, P4HA1, FMNL2, AKT3,
HSP90AB1, ASH1L, SLC2A3, PDIA6, RBPJ, NAMPT, DDX60, UNC5D, TAF1D, NFAT5, ARIH1, UBA6, IFIH1, PGM2L1, CREB5, IGF2BP3, AHR, OXSR1, NBEAL1, CTNNA1, BIRC6, STARD4, COPA, LRRFIP1, ABLIM1
